Gene set: CPC006 A375 6H-tgx-115-160.0
Species: Homo sapiens
Database: Enrichr library LINCS L1000 Chem Pert
Set type: genes differentially expressed after treatment with a drug or compound
Resource: https://clue.io/

Up-regulated or higher (13):
- ASAP2 (ArfGAP with SH3 domain, ankyrin repeat and PH domain 2)
- ATP2C1 (ATPase secretory pathway Ca2+ transporting 1)
- BHLHE40 (basic helix-loop-helix family member e40)
- CEP68 (centrosomal protein 68)
- EI24 (EI24 autophagy associated transmembrane protein)
- GREM2 (gremlin 2, DAN family BMP antagonist)
- GULP1 (GULP PTB domain containing engulfment adaptor 1)
- GZMH (granzyme H)
- HACD3 (3-hydroxyacyl-CoA dehydratase 3)
- HK1 (hexokinase 1)
- SHB (SH2 domain containing adaptor protein B)
- ZNF821 (zinc finger protein 821)
- ZNF862 (zinc finger protein 862)

Down-regulated or lower (16):
- NPEPL1 (aminopeptidase like 1)
- NRXN2 (neurexin 2)
- HSPH1 (heat shock protein family H (Hsp110) member 1)
- LPGAT1 (lysophosphatidylglycerol acyltransferase 1)
- RREB1 (ras responsive element binding protein 1)
- RPL18 (ribosomal protein L18)
- B3GALT1 (beta-1,3-galactosyltransferase 1)
- MELK (maternal embryonic leucine zipper kinase)
- IFNA2 (interferon alpha 2)
- ZNF586 (zinc finger protein 586)
- PLXNA1 (plexin A1)
- GAPDH (glyceraldehyde-3-phosphate dehydrogenase)
- CD320 (CD320 molecule)
- RPA1 (replication protein A1)
- PKLR (pyruvate kinase L/R)
- REEP4 (receptor accessory protein 4)
